Compound: metrifonate
Species: Homo sapiens
Database: DSigDB
Evidence: expression signature from Connectivity Map microarrays

Up in MCF7 cells (1):
S100A8
